Gene list: AA-11-RO46_0.01uM
Species: Homo sapiens
Database: Harmonizome dataset NIBR DRUG-seq U2OS MoA Box Gene Expression Profiles
Description: Dose=0.01uM, Fascaplysin, DNA-Intercalating Drugs;CDC25B Inhibitors;CDK4/Cyclin D1 Inhibitors;CDK6 Inhibitors targeting CCND1, CDK4, CDK6 (Novartis, 73293)
Link: https://pubchem.ncbi.nlm.nih.gov/compound/73293
Set type: drug perturbation
Association: gene-drug perturbation associations by differential expression of gene following drug perturbation
Measurement: gene expression by RNA-seq

Increased expression (2):
- CENPN (centromere protein N)
- CMTM6 (CKLF like MARVEL transmembrane domain containing 6)

Decreased expression (56):
INTS1 HSD17B4 ASB8 NFIX ALKBH7 MTFP1 REX1BD MXD3 MVK THEM6 ATAD3A ESRRA TMEM222 MICALL2 BAK1 GPX1 ABHD14A-ACY1 COMMD4 CENPX SCO2 SLC2A3 CLDN4 ARPIN-AP3S2 DTYMK UCP2
LSM4 PCCB PSMB9 FGFRL1 FAM168A MDFI ZNHIT1 TRAPPC6A OBSL1 LPCAT3 JPT1 SLC66A2 GABARAP S100A13 ABHD4 PDZD2 SRSF9 C1QTNF12 OBSCN SYNGR2 ZNF749 AP1S1 RRAS PUSL1 FDX2
UBE2M UBAC2 ANTKMT OAZ1 SERF2 VPS51
